LJP007 A375 24H-AZD4547-10
Homo sapiens, Enrichr library LINCS L1000 Chem Pert

Set type: genes differentially expressed after treatment with a drug or compound
Resource: https://clue.io/

Up-regulated or higher (109):
ADD3, ADRB2, AHNAK2, ARHGEF2, ASNS, ASS1, BEX4, BTG2, BZW2, C3, CD55, CDC50B, CEBPB, CFD, CHMP1B, CNN1, COBL, COPS7A, CRABP2, CST1, CTSK, CXCL14, CYP51A1, DEPTOR, DHCR7,
DUSP6, EIF4B, ERG28, ETS2, FADS1, FDFT1, FDPS, GDF15, GLRX, GREB1, GREM1, GSE1, GULP1, GUSBP3, HACD1, HMGCR, HMGCS1, HOOK2, HTATIP2, IDH1, IDI1, IGBP1, IGF2R, IGFBP3, IGFBP6,
IGSF1, INSIG1, ISG20, KRT18, LDLR, LGALS3BP, LGR5, LRIG1, ME2, MFAP5, MOCOS, MSMO1, MSRB2, MVP, MYH10, NIBAN1, NIPSNAP1, NPDC1, NSDHL, NUPR1, OPHN1, ORAI3, PAM, PCK2, PHGDH,
PLCB4, PRSS8, PYCR1, RABGAP1L, RHOV, S100A14, SARS1, SATB2, SCD, SCD5, SERPINF1, SERPINI1, SHTN1, SLC25A16, SLC67A1, SQLE, SQSTM1, STK26, SULT1A1, SVIL, TENT5A, THBS2, TKT, TM7SF2, TPD52L1,
TPP1, TSC22D3, TST, TXNRD1, VCAN, WARS1, WIPI1, XIST, ZDHHC11

Down-regulated or lower (72):
FSCN1, MYBL2, MCM10, DEFB1, HOXC6, RAD54B, NLRP2, MT1F, SRGN, TUBB2A, COL4A2, EPHA3, TYMS, VGLL4, MAL, DUSP2, SLC16A3, ARHGDIB, NAT1, HPGD, FSTL1, RALA, DNASE1L3, TNFSF10, MT1M,
CA2, ZNF22, KCTD12, IGL, GSTM3, NT5DC2, HSD17B11, ZIC1, KIF20A, HOXB7, MOK, TACC1, DSE, GJA1, COL4A1, PBK, TGFBR2, COL3A1, TUBB6, STMN1, CA12, TPM4, S100A2, RAD51C, PLBD1,
RARRES1, LAPTM5, POP4, UBE2C, CXCL6, ATAD2, SEMA3C, HOXA5, CDC20, TOP2A, GPM6A, AMIGO2, POLE2, MARCKS, KRT7, SHCBP1, CHEK1, BTG3, BIRC5, FKBP1B, FGFR1, FGFR2
